Organism: Rattus norvegicus
Source: Enrichr library DrugMatrix
Set type: genes differentially expressed in rat or human cells and tissues after a compound
Resource: https://ntp.niehs.nih.gov/drugmatrix/

Up-regulated or higher (327):
A2m, Aadat, Acadm, Acadvl, Acly, Acox1, Acta2, Adhfe1, Agt, Ahcy, Aif1, Akap4, Akr1a1, Akr1c14, Akr1d1, Akr7a3, Alad, Alas1, Aldh3a2, Amfr, Amigo3, Ang, Anpep, Apcs, Apoa1,
Apoa2, Apoc1, Arf4, Arg1, Arl1, Asgr1, Asgr2, Tat, Atp1b1, Atp2b1, Atp5mc1, Atp5mf, Atp5po, Azgp1, Baat, Bach1, Bsg, C1h11orf58, C1s, C3, C4bpb, C5l1, Ca3, Calm2, Canx,
Capn6, Ccl22, Cd302, Cd3d, Cd74, Cdc42, Cdh1, Cdo1, Ces1c, Cfi, Chdh, Chpt1, Cib1, Cideb, Cldn3, Clta, Cltc, Comt, Copb2, Cox7b, Cp, Cpn1, Cpq, Creg1, Creld2,
Csde1, Cth, Cyb5a, Cyp2c11, Cyp2c22, Cyp3a18, Cyp3a23-3a1, Cyp3a9, Cyp51, Cyp7a1, Degs1, Dgat2, Dnajb9, Dnajc3, Uox, Dpys, Eci3, Eef1b2, Ehhadh, Eif2s1, Eif2s2, Eif3g, Eif4a1, Enpp2, Enpp3,
Ephx1, Exosc4, F10, Fabp1, Fahd2a, Fam111a, Fam98a, Farsb, Fem1b, Fgb, Fh, Fmo1, Fmo3, Fmo5, G3bp2, Gamt, Gc, Gch1, Gck, Gdf15, Gk, Glul, Gne, Gnpnat1, Gys2,
Hacl1, Hal, Herpud1, Hmgb1, Hmgcr, Hp, Hprt1, Hsd17b10, Hsd17b2, HSD3B, Hspa13, Hspa5, Hspa8, Htra1, Icam1, Idi1, Ifrd1, Il6r, Itih3, Itih4, Itm2c, Itpa, Ivns1abp, Kdelr2, Klf15,
Klf9, Klkb1, Kmo, Lamp1, Lamtor2, Lgals8, Lipc, Lrpprc, Lypla1, Magt1, Manf, Maob, Marchf6, Mat1a, Mbl1, Mfsd2a, Mgat2, Mgmt, Minpp1, Mpst, Mrps35, Msmo1, Mtor, Mtss1, Ndfip1,
Ndufs2, Ndufs6, Nherf1, Nifk, Nipsnap3a, Nit2, Nlrp6, Npm1, Nr0b2, Nr1h3, Nr1i2, Nsun2, Nt5e, Nupr1, Orm1, Pah, Papss2, Pdia3, Pdia4, Pdia5, Pfdn2, Pfkfb1, Pgam1, Pgrmc1, Pianp,
Plaa, Plau, Plg, Polr2i, Popdc2, Ppa1, Ppif, Ppp1r3c, Prelid1, Proc, Psma5, Psmb4, Psmc2, Psmc5, Psmd6, Psmg1, Pts, Qki, Rack1, Ran, Rcl1, Rdh5, Rdh7, Retreg1, RGD1563521,
RGD1564906, Rnase4, Rnaset2, Rnf139, Rpl12, Rpl13a, Rpl18, Rpl23, Rpl32, Rpl35a, Rps10, Rps15, Rps17, Rps19, Rps3a, Rps5, Rps7-ps20, Rps8, Rpsa, Rraga, RT1-Da, S100b, Sap18, Sar1b, Sc5d,
Scaf11, Scp2, Sds, Sec11a, Sec22b, Sec23b, Secisbp2l, Selenop, Sephs2, Septin2, Serp1, Serpina10, Serpina3m, Serpina3n, Serpina7, Shmt2, Slc22a1, Slc2a2, Slc37a4, Slco1a1, Smpdl3a, Snw1, Sod1, Spp2, Sqor,
Srd5a2, Srm, Ssr2, Stag1, Stat2, Stat3, Stt3b, Sult1c2a, Sult1e1, Sult2a1, Swi5, Tars1, Tcp1, Tfg, Tfrc, Timm10, Timm13, Timm8a1, Tm4sf4, Tmed2, Tmed9, Tmem150a, Tmem50a, Tmem97, Tob2,
Tomm20, Tpt1, Trim28, Tsc22d1, Tsc22d3, Tsku, Tspan31, Tuba1b, Ubl4a, Ufsp2, Ugp2, UGT1A6, Ugt2b15, Unc5a, Uqcrh, Urah, Uso1, Usp2, Vdac2, Vps29, Vrk3, Wbp1l, Yipf5, Zc3h15-ps3, Zeb1,
Zfp354a, Zfp638

Down-regulated or lower (273):
Mrnip, Naxd, Cisd3, Sccpdh, Prodh2, Slc25a25, Cavin3, C13h1orf115, Smap2, Ndufb7, Pck1, Wdr83os, Sypl1, Samm50, Pnpla2, Atp5f1d, Nr1h4, Pigr, Dhtkd1, Cdip1, Hibadh, Rpl10, Vegfa, Esd, Cpb2,
Mrfap1, Dusp2, Emc3, Bmp1, Psme1, Fads2, Pon1, Npc2, Fth1, Mtch2, Myd88, Rcbtb2, Tent2, Chmp5, Haao, Vdac3, Ldha, Acp2, Atp5f1a, Smad5, G6pc1, Mrps23, Clp1, P4hb, Mdh2,
Gstt3, Dram2, Rnf10, Pabir1, Acat1, Atosa, Pemt, Gbe1, Park7, Pgap6, Srd5a1, Rpl6, Pmvk, Afg3l2, Srsf5, Echdc2, Ier2, Prdx1, Pfdn1, Atp5mc2, Pnp, Btg2, Dmgdh, Serpina3c, Cyp2f4,
Mrpl30, LOC685548, Ubl3, Tln2, Acox2, Gsta3, Slc25a30, Nnt, Rrp7a, Cycs, Mrpl10, Hectd1, Ndufa3, Hnrnpm, Hhex, Tram1, Mrps25, Pnrc1, Sec63, Lamp2, Inpp5b, Clpx, Abcc6, Txnip, Lrp1,
RGD1565157, Rpl39, Cyp2a2, Nme2, Cops4, Gnmt, Lcat, Ldhal1, Gsr, Acy1, Trap1, Fbxw5, Arap1, Mrps33, Mrpl16, Fads1, Acsl1, Decr1, Perp, As3mt, Sub1, Nrep, Ei24, Adora3, Mif,
Cd14, Cebpa, Btbd2, Txn1, Anapc11, Bckdhb, Cmpk1, Sigmar1, Nudt7, Psma2, Banf1, Chchd3, Ndufs7, Kcna2, Sparc, Anp32a, G0s2, Otc, Bri3, Chst10, Trnt1, Shfl, Rai14, Lhpp, Hao2,
Katnbl1, Psmb7, Cyp2e1, Gucy1b2, Hadh, Gsta2, Smpd1, Nlgn2, Cops9, Sert1, St3gal6, Adh1c, Kdm5b, Lsm14a, Stmp1, Tbca, Tusc3, Sumo3, Abat, Serpina11, Slc22a18, Micos10, Junb, Yipf1, Dapk1,
Serping1, C18h18orf32, Emc10, Echs1, Slc27a2, Rbks, Mrps5, Sdhb, Mrps12, Gadd45a, Vps51, Rbm25l1, Ftcd, Ndufb11, Ammecr1l, Xirp1, Serf2, Kynu, Psma4, Mrpl28, Atp5mc3, Zfp36, Rps20, Tmbim6, Rpl10a,
Kgd4, Pecr, Vtn, C1qc, Tprg1l, Rab38, Nsdhl, Rab5if, Mrps14, Pttg1ip, Atp5pb, Xylb, Tmem176a, Net1, Ndufb5, Asic3, Ghdc, Acadl, Sdf4, Phb2, Fah, Pold4, Acsl4, Hmga2, Upb1,
Rbm8a, Osgin1, Crot, Rps6, Mcee, Pacc1, Vmp1, Ibsp, Ndufa5, Depp1, Tceal8, Pxmp2, Gars1, Rbp1, Mrpl15, Arhgef19, Pgrmc2, Tacr1, Snx3, Ccl6, Glod5, Prdx2, Lage3, Cisd1, Slco2b1,
Hspe1, Aox1, Lias, Cox14, Alb, RGD1561181, Cul3, Insig2, Tsen34, Uqcrc2, Foxa2, Mpnd, Psmb3, Ndufv2, Adi1, Adipor2, Havcr1, Zfp36l1, Acaa2, Prph, Grhpr, LOC120101643, Hrg

Set: Amlodipine-19 mg/kg in Corn Oil-Rat-Liver-0.25d
